RMC-6236_MIA PaCa-2
Homo sapiens, Harmonizome dataset Tahoe Therapeutics Tahoe 100M Perturbation Atlas

RMC-6236 perturbation in MIA PaCa-2 cell line (Tahoe Therapeutics)

Set type: drug perturbation
Association: gene-drug perturbation associations by differential expression of gene following drug perturbation
Measurement: gene expression by RNA-seq

Increased expression (100):
- TP63 (tumor protein p63)
- FTH1 (ferritin heavy chain 1)
- MT2A (metallothionein 2A)
- VIM (vimentin)
- DST (dystonin)
- HLA-B (major histocompatibility complex, class I, B)
- PARP14 (poly(ADP-ribose) polymerase family member 14)
- EIF2AK2 (eukaryotic translation initiation factor 2 alpha kinase 2)
- B2M (beta-2-microglobulin)
- SEMA3C (semaphorin 3C)
- STAT1 (signal transducer and activator of transcription 1)
- SP100 (SP100 nuclear body protein)
- RPS12 (ribosomal protein S12)
- PLEKHA4 (pleckstrin homology domain containing A4)
- FTL (ferritin light chain)
- BIRC3 (baculoviral IAP repeat containing 3)
- CD44 (CD44 molecule (IN blood group))
- HSP90AB1 (heat shock protein 90 alpha family class B member 1)
- IFIH1 (interferon induced with helicase C domain 1)
- SOD2 (superoxide dismutase 2)
- WARS1 (tryptophanyl-tRNA synthetase 1)
- TNS3 (tensin 3)
- HSP90AA1 (heat shock protein 90 alpha family class A member 1)
- KTN1 (kinectin 1)
- RNF213 (ring finger protein 213)
- RPL12 (ribosomal protein L12)
- SEMA3A (semaphorin 3A)
- TMSB4X (thymosin beta 4 X-linked)
- IFIT3 (interferon induced protein with tetratricopeptide repeats 3)
- ZFP36L1 (ZFP36 like 1 zinc finger CCCH-type)
- COL5A2 (collagen type V alpha 2 chain)
- RPL26 (ribosomal protein L26)
- RPS3 (ribosomal protein S3)
- RPS8 (ribosomal protein S8)
- EGFR (epidermal growth factor receptor)
- IFIT2 (interferon induced protein with tetratricopeptide repeats 2)
- RPL37A (ribosomal protein L37a)
- MYOF (myoferlin)
- DDX60L (DExD/H-box 60 like)
- RACK1 (receptor for activated C kinase 1)
- MT1E (metallothionein 1E)
- PLSCR1 (phospholipid scramblase 1)
- RASSF8 (Ras association domain family member 8)
- SERPINE1 (serpin family E member 1)
- EPHA4 (EPH receptor A4)
- SERPINA3 (serpin family A member 3)
- EEF2 (eukaryotic translation elongation factor 2)
- RPL31 (ribosomal protein L31)
- MT1X (metallothionein 1X)
- ADAR (adenosine deaminase RNA specific)
- RSAD2 (radical S-adenosyl methionine domain containing 2)
- OAS3 (2'-5'-oligoadenylate synthetase 3)
- IMMP2L (inner mitochondrial membrane peptidase subunit 2)
- HLA-E (major histocompatibility complex, class I, E)
- HLA-A (major histocompatibility complex, class I, A)
- CFB (complement factor B)
- IFIT1 (interferon induced protein with tetratricopeptide repeats 1)
- ENO1 (enolase 1)
- SQSTM1 (sequestosome 1)
- IFITM1 (interferon induced transmembrane protein 1)
- IFI6 (interferon alpha inducible protein 6)
- ISG15 (ISG15 ubiquitin like modifier)
- NFKBIA (NFKB inhibitor alpha)
- RPL37 (ribosomal protein L37)
- RPL36 (ribosomal protein L36)
- PSD3 (pleckstrin and Sec7 domain containing 3)
- GNGT1 (G protein subunit gamma transducin 1)
- AHNAK2 (AHNAK nucleoprotein 2)
- RPL35A (ribosomal protein L35a)
- SFTPA2 (surfactant protein A2)
- TRIM56 (tripartite motif containing 56)
- PLIN2 (perilipin 2)
- RPS6 (ribosomal protein S6)
- TPI1 (triosephosphate isomerase 1)
- DNER (delta/notch like EGF repeat containing)
- SRRM2 (serine/arginine repetitive matrix 2)
- RPS27 (ribosomal protein S27)
- SYNE2 (spectrin repeat containing nuclear envelope protein 2)
- NR2F1 (nuclear receptor subfamily 2 group F member 1)
- TNFAIP2 (TNF alpha induced protein 2)
- TXNIP (thioredoxin interacting protein)
- HDAC9 (histone deacetylase 9)
- RPS2 (ribosomal protein S2)
- OPTN (optineurin)
- LOC102724023 (glutamine amidotransferase class 1 domain containing 3B)
- PMP22 (peripheral myelin protein 22)
- APOLD1 (apolipoprotein L domain containing 1)
- RPS19 (ribosomal protein S19)
- TGM2 (transglutaminase 2)
- LYST (lysosomal trafficking regulator)
- AEBP2 (AE binding protein 2)
- PARP9 (poly(ADP-ribose) polymerase family member 9)
- DTX3L (deltex E3 ubiquitin ligase 3L)
- NFAT5 (nuclear factor of activated T cells 5)
- RIGI (RNA sensor RIG-I)
- RPL27 (ribosomal protein L27)
- GOLGB1 (golgin B1)
- ABTB2 (ankyrin repeat and BTB domain containing 2)
- PRELID2 (PRELI domain containing 2)
- DNAJA1 (DnaJ heat shock protein family (Hsp40) member A1)

Decreased expression (100):
- GAPDH (glyceraldehyde-3-phosphate dehydrogenase)
- HSPA5 (heat shock protein family A (Hsp70) member 5)
- HSP90B1 (heat shock protein 90 beta family member 1)
- TXNRD1 (thioredoxin reductase 1)
- PTMA (prothymosin alpha)
- RAI1 (retinoic acid induced 1)
- GARS1 (glycyl-tRNA synthetase 1)
- SMURF2 (SMAD specific E3 ubiquitin protein ligase 2)
- TM4SF1 (transmembrane 4 L six family member 1)
- RTN4 (reticulon 4)
- SLC4A7 (solute carrier family 4 member 7)
- SRGAP1 (SLIT-ROBO Rho GTPase activating protein 1)
- TMEM41B (transmembrane protein 41B)
- ERO1A (endoplasmic reticulum oxidoreductase 1 alpha)
- TOP1 (DNA topoisomerase I)
- SRPK2 (SRSF protein kinase 2)
- JMJD1C (jumonji domain containing 1C)
- DLG1 (discs large MAGUK scaffold protein 1)
- PPP2R2A (protein phosphatase 2 regulatory subunit Balpha)
- FBXO11 (F-box protein 11)
- ANKRD11 (ankyrin repeat domain 11)
- PABPC1 (poly(A) binding protein cytoplasmic 1)
- RABGEF1 (RAB guanine nucleotide exchange factor 1)
- SLC38A2 (solute carrier family 38 member 2)
- CENPF (centromere protein F)
- MAP1LC3B (microtubule associated protein 1 light chain 3 beta)
- BIRC6 (baculoviral IAP repeat containing 6)
- EGR1 (early growth response 1)
- HNRNPA2B1 (heterogeneous nuclear ribonucleoprotein A2/B1)
- ACTG1 (actin gamma 1)
- USP34 (ubiquitin specific peptidase 34)
- UAP1 (UDP-N-acetylglucosamine pyrophosphorylase 1)
- RBM39 (RNA binding motif protein 39)
- GPRC5A (G protein-coupled receptor class C group 5 member A)
- MARCHF6 (membrane associated ring-CH-type finger 6)
- TOP2A (DNA topoisomerase II alpha)
- IGF2BP3 (insulin like growth factor 2 mRNA binding protein 3)
- ITGB1 (integrin subunit beta 1)
- TNFRSF10B (TNF receptor superfamily member 10b)
- SBF2 (SET binding factor 2)
- SMURF1 (SMAD specific E3 ubiquitin protein ligase 1)
- MKI67 (marker of proliferation Ki-67)
- EZR (ezrin)
- FLNB (filamin B)
- IGF2BP2 (insulin like growth factor 2 mRNA binding protein 2)
- SPRED2 (sprouty related EVH1 domain containing 2)
- NUP58 (nucleoporin 58)
- GPAT3 (glycerol-3-phosphate acyltransferase 3)
- ARID4B (AT-rich interaction domain 4B)
- WDR45B (WD repeat domain 45B)
- KCMF1 (potassium channel modulatory factor 1)
- PIK3C2A (phosphatidylinositol-4-phosphate 3-kinase catalytic subunit type 2 alpha)
- ECT2 (epithelial cell transforming 2)
- STRN3 (striatin 3)
- KMT2E (lysine methyltransferase 2E (inactive))
- PUM2 (pumilio RNA binding family member 2)
- ANKRD17 (ankyrin repeat domain 17)
- PYGB (glycogen phosphorylase B)
- P4HB (prolyl 4-hydroxylase subunit beta)
- TNFRSF10D (TNF receptor superfamily member 10d)
- ADGRG6 (adhesion G protein-coupled receptor G6)
- FNDC3B (fibronectin type III domain containing 3B)
- ARL6IP1 (ARL6 interacting reticulophagy regulator 1)
- ZFAND3 (zinc finger AN1-type containing 3)
- KPNA4 (karyopherin subunit alpha 4)
- CEP170 (centrosomal protein 170)
- ADAM17 (ADAM metallopeptidase domain 17)
- TAOK1 (TAO kinase 1)
- SMC4 (structural maintenance of chromosomes 4)
- EMP1 (epithelial membrane protein 1)
- LRPPRC (leucine rich pentatricopeptide repeat containing)
- ZMYM2 (zinc finger MYM-type containing 2)
- GCLM (glutamate-cysteine ligase modifier subunit)
- TRIP12 (thyroid hormone receptor interactor 12)
- ANLN (anillin, actin binding protein)
- FOXJ3 (forkhead box J3)
- WDR26 (WD repeat domain 26)
- COG5 (component of oligomeric golgi complex 5)
- FUS (FUS DNA/RNA binding protein)
- DIAPH3 (diaphanous related formin 3)
- GSK3B (glycogen synthase kinase 3 beta)
- GCNT2 (glucosaminyl (N-acetyl) transferase 2 (I blood group))
- MARK3 (microtubule affinity regulating kinase 3)
- YWHAZ (tyrosine 3-monooxygenase/tryptophan 5-monooxygenase activation protein zeta)
- NF1 (neurofibromin 1)
- TRA2A (transformer 2 alpha homolog)
- IARS1 (isoleucyl-tRNA synthetase 1)
- POLR2A (RNA polymerase II subunit A)
- PHLDB2 (pleckstrin homology like domain family B member 2)
- CAPRIN2 (caprin family member 2)
- HSPA9 (heat shock protein family A (Hsp70) member 9)
- NHSL1 (NHS like 1)
- RERE (arginine-glutamic acid dipeptide repeats)
- TPX2 (TPX2 microtubule nucleation factor)
- ZNF207 (zinc finger protein 207)
- CNOT1 (CCR4-NOT transcription complex subunit 1)
- ASAP2 (ArfGAP with SH3 domain, ankyrin repeat and PH domain 2)
- RAB7A (RAB7A, member RAS oncogene family)
- SPRY4 (sprouty RTK signaling antagonist 4)
- HIVEP3 (HIVEP zinc finger 3)
